BB-43-YQ76_1uM
Homo sapiens, Harmonizome dataset NIBR DRUG-seq U2OS MoA Box Gene Expression Profiles

Dose=1uM, Oxymetazoline, alpha1A-Adrenoceptor Agonists;alpha2A(2D)-Adrenoceptor Agonists targeting ADRA1B, ADRA1A, ADRA2A, HTR1E (Novartis, 4636)

Link: https://pubchem.ncbi.nlm.nih.gov/compound/4636
Set type: drug perturbation
Association: gene-drug perturbation associations by differential expression of gene following drug perturbation
Measurement: gene expression by RNA-seq

Increased expression (190):
FAU, UBC, NDUFA9, MZT2B, UQCC3, RPLP2, RPS15, RPS27, BLVRB, RPL38, COX6B1, RPLP1, GSTP1, NME1, RPL28, C19orf33, ROMO1, TIMP1, POLR2L, S100A6, RPL13A, RPS9, MZT2A, NDUFB9, RPS19,
PSMC3, PSMB6, RPS29, S100A2, MT1E, UBB, NDUFA3, SSR4, COX5B, RPL37A, UQCR10, RPS21, UQCR11, RPL37, RPS14, NDUFB10, RNASEH2C, PRDX5, GAPDH, NDUFC2, LAGE3, RPL18, MYL12B, RPS3, RUVBL2,
COX6A1, NDUFA11, ELOB, RPL8, NDUFA13, MRPL14, NDUFB7, TMSB10, DDTL, ATP5F1E, LAMTOR4, NDUFAF8, HSPA8, RPL19, MRPL13, SNRPD2, MRPL52, CENPX, TUBA1B, NDUFS8, ALKBH7, RPL35, RPS10, RPS5, SNRPC,
NDUFB11, GSTO1, DMAC1, ZNRD2, ATP5MF, MRPL41, UBL5, CD63, TMEM109, POLR2F, TUFM, SCAND1, ANXA2, EIF3G, TBCB, RACK1, S100A9, RPL35A, OAZ1, RPL36, EIF3K, PSMB3, MT2A, CCNB1, ATP5MC2,
NAA38, S100A10, RPL31, C12orf57, UBA52, ATOX1, VPS28, MRPL51, MLF2, PSMB1, TMBIM6, NAA10, PSMB7, ZNHIT1, TALDO1, TSTD1, YDJC, TRAP1, MRPL40, RPL32, COX7A2, POLR2G, TIMM17B, HSD17B10, OST4,
NDUFA2, FDPS, RPL18A, HIGD2A, SF3B5, TMEM258, MGST3, CHURC1-FNTB, CISD3, ERGIC3, RPL41, MAP7D1, BLOC1S1, RPL15, MICOS10, NDUFB1, PFDN2, YIF1B, NDUFB4, BOLA2B, PAGE2B, GADD45GIP1, AURKAIP1, CIB1, TMEM160,
COX4I1, NADSYN1, MVP, TIMM10, CCDC85B, UQCRQ, ECI1, ISG15, DTYMK, RPS17, RPS2, COQ6, ATP5IF1, TUBA3C, NDUFS5, HDGF, MRPS21, KRT17, NDUFB8, MSRB1, HSPB1, PHPT1, SNX8, NUDT5, NDUFB6,
NME1-NME2, EIF3D, TAF10, ASL, ACYP2, DCTN3, ATP5ME, TFDP1, LSM7, NAXE, EMC6, TMA7, MEA1, SNU13, SNRPB

Decreased expression (38):
MYL6, MAGED1, KPNB1, PHGDH, ATP6V0C, COL1A1, MCM3, EI24, PKM, SDAD1, COTL1, MCM7, RAB8A, MAGEA1, PPP2R1A, SMARCA4, PIANP, RRM2, ITGA5, ARF1, NFKBIA, SERPINH1, ABHD2, ARPC2, EIF3B,
TLN1, TMSB4X, LRRC37B, POTEF, RAB43, MARCKSL1, RBPJ, PPM1G, NONO, ERMARD, TIMELESS, CKAP4, NCOA1
